sirolimus-1632
Homo sapiens, Harmonizome dataset CMAP Signatures of Differentially Expressed Genes for Small Molecules

Set type: small molecule perturbation
Association: gene-small molecule associations by differential expression of gene following small molecule perturbation
Measurement: gene expression by microarray

Increased expression (98):
- ABHD2 (abhydrolase domain containing 2, acylglycerol lipase)
- ACADS (acyl-CoA dehydrogenase short chain)
- ADISSP (adipose secreted signaling protein)
- ADPRM (ADP-ribose/CDP-alcohol diphosphatase, manganese dependent)
- APBB2 (amyloid beta precursor protein binding family B member 2)
- APLP2 (amyloid beta precursor like protein 2)
- ARHGEF16 (Rho guanine nucleotide exchange factor 16)
- ATP8B2 (ATPase phospholipid transporting 8B2)
- ATP9A (ATPase phospholipid transporting 9A)
- B3GALT4 (beta-1,3-galactosyltransferase 4)
- BEX4 (brain expressed X-linked 4)
- BFSP1 (beaded filament structural protein 1)
- BTBD7 (BTB domain containing 7)
- C14orf93 (chromosome 14 open reading frame 93)
- C22orf46P (chromosome 22 open reading frame 46, pseudogene)
- CACNB1 (calcium voltage-gated channel auxiliary subunit beta 1)
- CASP2 (caspase 2)
- CASP8 (caspase 8)
- CDC25C (cell division cycle 25C)
- COQ8A (coenzyme Q8A)
- CSNK1G2 (casein kinase 1 gamma 2)
- CTH (cystathionine gamma-lyase)
- DAPP1 (dual adaptor of phosphotyrosine and 3-phosphoinositides 1)
- DLX2 (distal-less homeobox 2)
- EGFR (epidermal growth factor receptor)
- ENTPD5 (ectonucleoside triphosphate diphosphohydrolase 5)
- EXPH5 (exophilin 5)
- FBXO9 (F-box protein 9)
- FSCN1 (fascin actin-bundling protein 1)
- FZD1 (frizzled class receptor 1)
- GADD45G (growth arrest and DNA damage inducible gamma)
- GPR19 (G protein-coupled receptor 19)
- GUSBP3 (GUSB pseudogene 3)
- H2AC18 (H2A clustered histone 18)
- HADHA (hydroxyacyl-CoA dehydrogenase trifunctional multienzyme complex subunit alpha)
- HBP1 (HMG-box transcription factor 1)
- HLA-G (major histocompatibility complex, class I, G)
- ID1 (inhibitor of DNA binding 1)
- IFI35 (interferon induced protein 35)
- IGL (immunoglobulin lambda locus)
- IQCK (IQ motif containing K)
- ITGB1 (integrin subunit beta 1)
- KDM6A (lysine demethylase 6A)
- KIF13B (kinesin family member 13B)
- KLHL24 (kelch like family member 24)
- LMAN1 (lectin, mannose binding 1)
- LOC647070
- MECOM (MDS1 and EVI1 complex locus)
- METTL25B (methyltransferase like 25B)
- MIA2 (MIA SH3 domain ER export factor 2)
- MR1 (major histocompatibility complex, class I-related)
- MYC (MYC proto-oncogene, bHLH transcription factor)
- MYL4 (myosin light chain 4)
- NAP1L2 (nucleosome assembly protein 1 like 2)
- NPPA (natriuretic peptide A)
- NR4A2 (nuclear receptor subfamily 4 group A member 2)
- NXT2 (nuclear transport factor 2 like export factor 2)
- OLFML2A (olfactomedin like 2A)
- PHC1 (polyhomeotic homolog 1)
- PLAAT2 (phospholipase A and acyltransferase 2)
- POLL (DNA polymerase lambda)
- PPP1R15A (protein phosphatase 1 regulatory subunit 15A)
- PPP2R3A (protein phosphatase 2 regulatory subunit B''alpha)
- PRDX2 (peroxiredoxin 2)
- PRLR (prolactin receptor)
- PRRG2 (proline rich and Gla domain 2)
- PTCH1 (patched 1)
- PVT1 (Pvt1 oncogene)
- RAD51B (RAD51 paralog B)
- RBM12 (RNA binding motif protein 12)
- RPL13P5 (ribosomal protein L13 pseudogene 5)
- RPS2 (ribosomal protein S2)
- SASH1 (SAM and SH3 domain containing 1)
- SIDT1 (SID1 transmembrane family member 1)
- SIX1 (SIX homeobox 1)
- SPHK2 (sphingosine kinase 2)
- SPOCK2 (SPARC (osteonectin), cwcv and kazal like domains proteoglycan 2)
- SPSB3 (splA/ryanodine receptor domain and SOCS box containing 3)
- SRI (sorcin)
- ST3GAL5 (ST3 beta-galactoside alpha-2,3-sialyltransferase 5)
- STAB2 (stabilin 2)
- SULF1 (sulfatase 1)
- TARS2 (threonyl-tRNA synthetase 2, mitochondrial)
- TESC (tescalcin)
- TGFB3 (transforming growth factor beta 3)
- TPR (translocated promoter region, nuclear basket protein)
- TREX1 (three prime repair exonuclease 1)
- TRPV1 (transient receptor potential cation channel subfamily V member 1)
- TSC22D4 (TSC22 domain family member 4)
- TXNIP (thioredoxin interacting protein)
- VN1R1 (vomeronasal 1 receptor 1)
- WDR25 (WD repeat domain 25)
- XIAP (X-linked inhibitor of apoptosis)
- ZBTB43 (zinc finger and BTB domain containing 43)
- ZFYVE9 (zinc finger FYVE-type containing 9)
- ZNF33B (zinc finger protein 33B)
- ZNF350 (zinc finger protein 350)
- ZNF419 (zinc finger protein 419)

Decreased expression (99):
- ACTR3B (actin related protein 3B)
- BCL7B (BAF chromatin remodeling complex subunit BCL7B)
- BCORL1 (BCL6 corepressor like 1)
- BRINP3 (BMP/retinoic acid inducible neural specific 3)
- CCDC9 (coiled-coil domain containing 9)
- CEP72 (centrosomal protein 72)
- CERK (ceramide kinase)
- CGA (glycoprotein hormones, alpha polypeptide)
- CHAC1 (ChaC glutathione specific gamma-glutamylcyclotransferase 1)
- CRY2 (cryptochrome circadian regulator 2)
- DDIT3 (DNA damage inducible transcript 3)
- DDX31 (DEAD-box helicase 31)
- DDX54 (DEAD-box helicase 54)
- DGCR11 (DiGeorge syndrome critical region gene 11)
- DHX16 (DEAH-box helicase 16)
- DPH2 (diphthamide biosynthesis 2)
- DSE (dermatan sulfate epimerase)
- ELOVL4 (ELOVL fatty acid elongase 4)
- ENTPD6 (ectonucleoside triphosphate diphosphohydrolase 6)
- ENTR1 (endosome associated trafficking regulator 1)
- FAM30A (family with sequence similarity 30 member A)
- FBXL6 (F-box and leucine rich repeat protein 6)
- FBXW7 (F-box and WD repeat domain containing 7)
- FPGS (folylpolyglutamate synthase)
- FSTL3 (follistatin like 3)
- FXR2 (FMR1 autosomal homolog 2)
- GABPA (GA binding protein transcription factor subunit alpha)
- GAN (gigaxonin)
- GJA1 (gap junction protein alpha 1)
- H2AC14 (H2A clustered histone 14)
- HAUS6 (HAUS augmin like complex subunit 6)
- HCFC2 (host cell factor C2)
- HDAC4 (histone deacetylase 4)
- HOMER1 (homer scaffold protein 1)
- IFRD1 (interferon related developmental regulator 1)
- ITPKB (inositol-trisphosphate 3-kinase B)
- KCNN4 (potassium calcium-activated channel subfamily N member 4)
- KLHL21 (kelch like family member 21)
- LRRC8E (leucine rich repeat containing 8 VRAC subunit E)
- MAP3K20 (mitogen-activated protein kinase kinase kinase 20)
- MAST3 (microtubule associated serine/threonine kinase 3)
- METTL1 (methyltransferase 1, tRNA methylguanosine)
- MIR22HG (MIR22 host gene)
- MRPL44 (mitochondrial ribosomal protein L44)
- MVD (mevalonate diphosphate decarboxylase)
- NCAM2 (neural cell adhesion molecule 2)
- NDUFAF4 (NADH:ubiquinone oxidoreductase complex assembly factor 4)
- NKAIN1 (sodium/potassium transporting ATPase interacting 1)
- NOL6 (nucleolar protein 6)
- NPFFR1 (neuropeptide FF receptor 1)
- NPM3 (nucleophosmin/nucleoplasmin 3)
- NUP42 (nucleoporin 42)
- OR7E47P (olfactory receptor family 7 subfamily E member 47 pseudogene)
- PACSIN3 (protein kinase C and casein kinase substrate in neurons 3)
- PADI2 (peptidyl arginine deiminase 2)
- PARG (poly(ADP-ribose) glycohydrolase)
- PGGT1B (protein geranylgeranyltransferase type I subunit beta)
- PHLDA2 (pleckstrin homology like domain family A member 2)
- PHLPP1 (PH domain and leucine rich repeat protein phosphatase 1)
- PLCB3 (phospholipase C beta 3)
- PMM2 (phosphomannomutase 2)
- POMZP3 (POM121 and ZP3 fusion)
- PPM1E (protein phosphatase, Mg2+/Mn2+ dependent 1E)
- PPT2 (palmitoyl-protein thioesterase 2)
- PTK6 (protein tyrosine kinase 6)
- PTPRU (protein tyrosine phosphatase receptor type U)
- RGS19 (regulator of G protein signaling 19)
- RNF121 (ring finger protein 121)
- RRP15 (ribosomal RNA processing 15 homolog)
- SARS2 (seryl-tRNA synthetase 2, mitochondrial)
- SCAMP4 (secretory carrier membrane protein 4)
- SF3A3 (splicing factor 3a subunit 3)
- SHPK (sedoheptulokinase)
- SKA1 (spindle and kinetochore associated complex subunit 1)
- SLC26A6 (solute carrier family 26 member 6)
- SLC2A8 (solute carrier family 2 member 8)
- SLC39A7 (solute carrier family 39 member 7)
- SNHG20 (small nucleolar RNA host gene 20)
- SOX12 (SRY-box transcription factor 12)
- SPATA2L (spermatogenesis associated 2 like)
- SPHK1 (sphingosine kinase 1)
- STK16 (serine/threonine kinase 16)
- SULT2B1 (sulfotransferase family 2B member 1)
- TAF15 (TATA-box binding protein associated factor 15)
- THOP1 (thimet oligopeptidase 1)
- TPST2 (tyrosylprotein sulfotransferase 2)
- TRAPPC14 (trafficking protein particle complex subunit 14)
- TRMT2A (tRNA methyltransferase 2A)
- TRMU (tRNA mitochondrial 2-thiouridylase)
- TWF2 (twinfilin actin binding protein 2)
- VEGFC (vascular endothelial growth factor C)
- VPS4A (vacuolar protein sorting 4 homolog A)
- VWA1 (von Willebrand factor A domain containing 1)
- XRCC3 (X-ray repair cross complementing 3)
- ZDHHC18 (zDHHC palmitoyltransferase 18)
- ZNF205 (zinc finger protein 205)
- ZNF324 (zinc finger protein 324)
- ZNF331 (zinc finger protein 331)
- ZNF787 (zinc finger protein 787)
